Set: BRD-K71944493
Species: Homo sapiens
Database: Harmonizome dataset LINCS L1000 CMAP Chemical Perturbation Consensus Signatures
Set type: small molecule perturbation
Association: gene-small molecule associations by differential expression of gene following small molecule perturbation
Measurement: gene expression by L1000 assay

Increased expression (216):
MRPL33, SLIRP, GTF2A2, PFDN1, NOP10, PSMA3, THOC7, NDUFB1, BTF3, LSM3, EMC7, NT5C3A, TIMM8B, LGALS8, METAP2, GGTLC2, MOXD1, PTPRC, PCLAF, RFTN1, SH2D1A, ARHGAP15, SLC11A2, CD48, OSBPL9,
CSNK1A1, GLRX3, PSMA4, NDUFB3, ELOB, RBX1, PSMD14, UCHL3, HINT1, C19orf53, MRPL13, NDUFB6, PSMD6, PSMC1, PHF20L1, SNRPB2, COX7B, SSX7, EEF1B2, ATP5MG, FKBP3, PFDN2, SNX5, POLR3K, H1-6,
CNIH1, PSMA5, NDUFS4, ADI1, GABRR2, PRDM11, MTHFS, UCHL5, MDM2, UBASH3A, PACC1, MRPL22, RPL26L1, PIGH, NDUFS1, TRIM17, NME1, LPXN, STT3A, MRPL42, CD47, POLE3, RPS27L, ESD, WWC2,
RABL6, TMEM126B, UTP11, KCNJ8, PRKRA, COPS5, ARL5A, TPRKB, TM4SF1, CRYZ, SLC43A3, MAPK8, PTPN22, UQCR10, CD40LG, UMOD, AQP2, PSMB7, KYAT3, DCTD, SNRPF, TSG101, HTR2B, CYRIB, PDE4D,
HIGD1A, CLDN10, ALG5, KCNA2, EVI2A, RPL10A, UQCRH, WASHC3, NUP37, NSA2, UQCRQ, LINC03124, NDUFC1, TIAL1, HSPA14, SSX3, ELOC, TRPV5, ITGB1BP1, APOO, EIF2S2, EML3, NEDD4, TMEM258, UBE2E1,
RPS6KA5, SCRN1, NR6A1, MTCH2, CCNH, FCGR2B, NUTF2, YME1L1, VTI1B, AIF1, BEST1, PFDN4, CSNK1G3, SNRPD1, METTL5, EIF3J, TZMP1, WNT8B, HDDC2, RPS29, BAG2, MCUB, ATP5MC1, C3orf36, PTPRM,
ZC3H15, SMNDC1, CDC123, CD33, FAS, PSMA7, PPP2CA, SNRPE, STRN, IPO5, SLC19A4P, MRPL9, PEAK1, MRPL57, SLC66A1, CDKN3, TOMM22, C11orf58, RAD51C, TXN, RPL23AP32, CMAHP, LST1, EAPP, TJP2,
ATP5PD, MAIP1, RGS1, HDC, AKAP5, COPS2, MRPL48, SKP1, FAM153A, SDHB, POLR2K, EEF1E1, SDHD, ZZZ3, NDUFA8, CTSH, HOPX, BECN1, SSR1, RTRAF, RPN2, PRSS22, RELB, PSMA1, MRPS16,
C1orf116, SFTPB, CDK7, COX7A2, E2F5, IDE, UBE2B, RPS14P3, NDC1, SMC2, ATP5PO, SAP30L-AS1, PMS2P3, DCTN6, CD80, OXSR1

Decreased expression (172):
WNT5A, PRSS16, KIF5C, TBX3, VSIG10, DPY19L1P1, SLC6A8, FOXL2, RAP1GAP2, TRHDE, IRF3, PPIP5K1, HEPH, BCOR, PTHLH, FLOT2, CEACAM8, TUBA1A, TMEM127, PAFAH1B1, SRD5A1, MSH6, SLC26A3, RNF41, RNF187,
HLA-F, ARHGEF4, SCGB2A2, CBFA2T3, INSM1, RORB, RPL6, NPTXR, CHGA, ZNF667, NEUROD1, ELAPOR1, KCNK3, DALRD3, LDLRAP1, TPK1, CBLN1, ASTN2, DNASE1, ELAC2, AKAP12, ST3GAL1, KIF22, GYPE, SI,
OLFM4, GEMIN8, GABRA3, PAPOLG, LYST, PIP5K1C, DENND5B, CHRNB4, DEFA4, DHTKD1, EEF2, FRAT1, RARS2, WRAP53, BBS9, IFT74, DVL2, MKRN1, TBXA2R, TRPV1, IFT56, IFT70A, ARHGAP11A, ATOSB, NPTX2,
ZBTB17, ALAS2, RHD, KLF11, GBP2, ZNF764, DACT1, JUND, EDDM3A, BPI, CAMTA1, GRN, RET, SPO11, ESM1, ZIC3, KIAA1549L, RND3, EEF1A2, FAM184A, SLC4A3, CKAP4, ANKRD55, RPGRIP1L, ST8SIA5,
ADD2, TRPA1, PACSIN2, FBXL15, DOP1B, AZU1, WARS1, VPREB1, ANKRD13C-DT, PCSK5, COL6A2, TRIM58, GPRC5D, ANKRD40CL, SAYSD1, SH3GL2, TTC19, TMEFF1, MAPK8IP1, MID1IP1, OLFM1, SMAD5-AS1, LZTR1, HCP5, CD72,
CCDC22, NAIP, PGAP1, PHACTR4, PGLYRP1, FGR, HSD11B2, TNFRSF11A, NELL2, ACADVL, EIF3G, CNNM3, COL1A2, HK3, ADAM12, MLYCD, GSTK1, TMEM8B, CD63, ZNF580, ALMS1, ACD, RIMS3, ELAVL2, CA1,
ARHGAP33, KDM4D, NUCB1, AKR7A3, CENPE, CRAT, ZNF749, PLOD3, BPGM, ALDH4A1, ZNF204P, HLA-C, TXLNA, CAMP, LMBR1L, LRP3, LPCAT1, PDZRN3, WFDC1, NRG2, CENPBD2P, TIMP2
